GSE217115_3_v_4_alectinib_mouse
Mus musculus (genes given as human orthologs), Harmonizome dataset RummaGEO Drug Perturbation Signatures

ea3 dmso cell line eml4 alk control time day vs ea3 alectinib cell line eml4 alk 100nm time day (RummaGEO, )

Study: GSE217115
Link: https://rummageo.com/term-search?q=GSE217115
Set type: drug perturbation
Association: gene-drug perturbation associations by differential expression of gene following drug perturbation
Measurement: gene expression by RNA-seq

Increased expression (123):
ATP6V0D1, TAPBP, AOPEP, SGCA, RPRM, TMEM106B, LCTL, BDNF, ADAMTS5, UCHL1, TGFB2, PAPSS2, DCHS2, ACCS, ETFDH, CFAP99, SNAP47, PTPRD, TP53INP2, BRINP3, DBN1, AP5Z1, THSD7A, GSN, APBB1,
PTGR2, MYL9, MAGI3, ULK2, FAM237B, EPHB6, TTLL6, SYT11, RIGI, CHMP4C, HECW1, TNRC18, RAPSN, ADAMTS6, KIDINS220, C2orf92, LURAP1L, WDR81, ARVCF, TMEM38A, PTCHD4, CREB3, VSIG10L, MXD4, AHNAK2,
MMP11, ZHX3, MYORG, TMEM44, CDKL1, ARHGEF10, IKZF2, ZKSCAN5, PAPPA, LRRC75B, GNAI1, TAX1BP3, ATL1, PARP12, CRPPA, CFAP52, SHISA4, LDLRAD4, TNS3, CCN4, FGD3, CHFR, FADS3, MARCHF3, TRIM2,
SMPD1, SLC28A1, CYP1B1, THBS1, TIMP3, MCF2L, PARP3, CCDC183, MAP2, CCDC102A, TG, SLC22A14, TMEM132D, ARHGEF18, BCAS3, GLIPR1, ANXA6, SLC49A4, CSRP1, SLC12A7, SPACA7, KIAA0232, CALD1, SEMA4F, LRRD1,
MARCHF2, UPK1B, SERTAD4, PON3, TTC28, KAT2B, RND3, CSF1, PARM1, ADAMTS16, ATOH8, TIMP2, KIF9, CPEB3, RSU1, SLC31A2, PTPRK, GM2A, SEMA3D, ITGB5, NIPA1, NCAM1, KCNE2

Decreased expression (93):
HAS3, ISM1, ETV4, ACAN, UNCX, MCRIP2, MAP3K6, AGPAT5, ITGB7, PRKG2, CASP3, AREG, NPTX1, COPS3, KCNN4, PDIA6, UBE2Q2, SLC23A2, SPRY2, LDLRAP1, RTKN2, KRTCAP2, PIM3, KRT6A, ITPRID2,
MYOZ3, CCDC137, ANTXR2, DNAAF2, RPL13, RNF113A, KCNK2, PHLDA2, UBE2T, CD53, KRT39, PARVB, SOCS5, GAD2, DUSP6, IL4R, SLC19A2, SLC29A2, DGKD, CRYBA2, GATA5, FOXN2, ETV5, TFAP4, DUSP5,
UNG, SMIM36, DUS2, PTPN5, CAMK2N2, SIGLEC15, RPL3, SPOUT1, RPL30, BIN1, SLC7A11, LAT2, C9orf40, MTHFD1L, PTPN2, LRATD1, NFYB, ASAP2, ARF6, SLC14A1, GALK2, LSM11, MTLN, TMEM163, ALPI,
MGAT5, BZW2, MRI1, HMGA2, SLC1A5, EPS8, FAM78B, FOSL1, MIMS1, MAP3K2, KRI1, N4BP3, PACRG, SLC35D1, RPL8, BPIFB4, DNAJC21, CXCR3
